# Tazarotene_LS 180

Organism: Homo sapiens
Source: Harmonizome dataset Tahoe Therapeutics Tahoe 100M Perturbation Atlas
Set type: drug perturbation
Association: gene-drug perturbation associations by differential expression of gene following drug perturbation
Measurement: gene expression by RNA-seq

Tazarotene perturbation in LS 180 cell line (Tahoe Therapeutics)

Increased expression (100):
- MUC6 (mucin 6, oligomeric mucus/gel-forming (gene/pseudogene))
- P4HB (prolyl 4-hydroxylase subunit beta)
- NDRG1 (N-myc downstream regulated 1)
- FAM13A (family with sequence similarity 13 member A)
- GOLGA4 (golgin A4)
- MUC5AC (mucin 5AC, oligomeric mucus/gel-forming)
- TNS4 (tensin 4)
- UBA6 (ubiquitin like modifier activating enzyme 6)
- RNF145 (ring finger protein 145)
- MDM2 (MDM2 proto-oncogene)
- ZNF292 (zinc finger protein 292)
- FTH1 (ferritin heavy chain 1)
- TMF1 (TATA element modulatory factor 1)
- NUP58 (nucleoporin 58)
- ESYT2 (extended synaptotagmin 2)
- KMT2E (lysine methyltransferase 2E (inactive))
- VEGFA (vascular endothelial growth factor A)
- ACBD3 (acyl-CoA binding domain containing 3)
- HMGA1 (high mobility group AT-hook 1)
- TNFRSF10B (TNF receptor superfamily member 10b)
- NAMPT (nicotinamide phosphoribosyltransferase)
- SRP54 (signal recognition particle 54)
- DERA (deoxyribose-phosphate aldolase)
- SREK1 (splicing regulatory glutamic acid and lysine rich protein 1)
- TPM3 (tropomyosin 3)
- YBX1 (Y-box binding protein 1)
- LUC7L3 (LUC7 like 3 pre-mRNA splicing factor)
- PNN (pinin, desmosome associated protein)
- ADAM17 (ADAM metallopeptidase domain 17)
- RBM39 (RNA binding motif protein 39)
- BNIP3 (BCL2 interacting protein 3)
- HNRNPA1 (heterogeneous nuclear ribonucleoprotein A1)
- SRRM2 (serine/arginine repetitive matrix 2)
- RPS2 (ribosomal protein S2)
- PSAT1 (phosphoserine aminotransferase 1)
- KDM6A (lysine demethylase 6A)
- SLC31A1 (solute carrier family 31 member 1)
- EPRS1 (glutamyl-prolyl-tRNA synthetase 1)
- TXNIP (thioredoxin interacting protein)
- VIM (vimentin)
- CCNL1 (cyclin L1)
- BCLAF1 (BCL2 associated transcription factor 1)
- HERC3 (HECT and RLD domain containing E3 ubiquitin protein ligase 3)
- RSRC2 (arginine and serine rich coiled-coil 2)
- RAB6A (RAB6A, member RAS oncogene family)
- CENPF (centromere protein F)
- COPA (coat protein complex I subunit alpha)
- HNRNPDL (heterogeneous nuclear ribonucleoprotein D like)
- EREG (epiregulin)
- RPL3 (ribosomal protein L3)
- PRRC2C (proline rich coiled-coil 2C)
- GPCPD1 (glycerophosphocholine phosphodiesterase 1)
- RBCK1 (RANBP2-type and C3HC4-type zinc finger containing 1)
- FHIP1A (FHF complex subunit HOOK interacting protein 1A)
- AVL9 (AVL9 cell migration associated)
- PHC3 (polyhomeotic homolog 3)
- TGFBR2 (transforming growth factor beta receptor 2)
- DDIT4 (DNA damage inducible transcript 4)
- PPFIBP1 (PPFIB scaffold protein 1)
- RNMT (RNA guanine-7 methyltransferase)
- PTCH1 (patched 1)
- PIK3C2A (phosphatidylinositol-4-phosphate 3-kinase catalytic subunit type 2 alpha)
- PCBP2 (poly(rC) binding protein 2)
- PHLDA1 (pleckstrin homology like domain family A member 1)
- EEF1A1 (eukaryotic translation elongation factor 1 alpha 1)
- SMAD4 (SMAD family member 4)
- RPL21 (ribosomal protein L21)
- BTBD10 (BTB domain containing 10)
- AKAP12 (A-kinase anchoring protein 12)
- MKNK2 (MAPK interacting serine/threonine kinase 2)
- FASN (fatty acid synthase)
- ARRDC3 (arrestin domain containing 3)
- PLEKHA2 (pleckstrin homology domain containing A2)
- ZNF148 (zinc finger protein 148)
- SLK (STE20 like kinase)
- RAB5B (RAB5B, member RAS oncogene family)
- COPG1 (coat protein complex I subunit gamma 1)
- GPA33 (glycoprotein A33)
- DNM2 (dynamin 2)
- POLR2B (RNA polymerase II subunit B)
- EHF (ETS homologous factor)
- ANP32E (acidic nuclear phosphoprotein 32 family member E)
- MTHFD2 (methylenetetrahydrofolate dehydrogenase (NADP+ dependent) 2, methenyltetrahydrofolate cyclohydrolase)
- SREBF2 (sterol regulatory element binding transcription factor 2)
- TMA7 (translation machinery associated 7 homolog)
- SKIC3 (SKI3 subunit of superkiller complex)
- RIOK3 (RIO kinase 3)
- TMEM39A (transmembrane protein 39A)
- CASC3 (CASC3 exon junction complex subunit)
- AP2B1 (adaptor related protein complex 2 subunit beta 1)
- PCBP1 (poly(rC) binding protein 1)
- NPM1 (nucleophosmin 1)
- EXOC1 (exocyst complex component 1)
- MXI1 (MAX interactor 1, dimerization protein)
- VDR (vitamin D receptor)
- NBAS (NBAS subunit of NRZ tethering complex)
- MPZL3 (myelin protein zero like 3)
- PRP4K (pre-mRNA processing factor kinase PRP4K)
- SERPINE1 (serpin family E member 1)
- SNX2 (sorting nexin 2)

Decreased expression (100):
- GAPDH (glyceraldehyde-3-phosphate dehydrogenase)
- ATP1B1 (ATPase Na+/K+ transporting subunit beta 1)
- NPSR1 (neuropeptide S receptor 1)
- CD55 (CD55 molecule (Cromer blood group))
- TPT1 (tumor protein, translationally-controlled 1)
- SLC12A2 (solute carrier family 12 member 2)
- GMDS (GDP-mannose 4,6-dehydratase)
- TMSB10 (thymosin beta 10)
- AHNAK (AHNAK nucleoprotein)
- HSPA5 (heat shock protein family A (Hsp70) member 5)
- NALF1 (NALCN channel auxiliary factor 1)
- MYO1E (myosin IE)
- VCL (vinculin)
- ALCAM (activated leukocyte cell adhesion molecule)
- PTMA (prothymosin alpha)
- PTPRK (protein tyrosine phosphatase receptor type K)
- FAT1 (FAT atypical cadherin 1)
- EXT1 (exostosin glycosyltransferase 1)
- AGAP1 (ArfGAP with GTPase domain, ankyrin repeat and PH domain 1)
- ITGA6 (integrin subunit alpha 6)
- ACTG1 (actin gamma 1)
- CEMIP (cell migration inducing hyaluronidase 1)
- ANTXR2 (ANTXR cell adhesion molecule 2)
- PIGR (polymeric immunoglobulin receptor)
- ONECUT3 (one cut homeobox 3)
- ANXA2 (annexin A2)
- GREB1L (GREB1 like retinoic acid receptor coactivator)
- GRIN2B (glutamate ionotropic receptor NMDA type subunit 2B)
- HSP90AA1 (heat shock protein 90 alpha family class A member 1)
- TPM4 (tropomyosin 4)
- CADPS (calcium dependent secretion activator)
- PATJ (PATJ crumbs cell polarity complex component)
- GPHN (gephyrin)
- SPTBN1 (spectrin beta, non-erythrocytic 1)
- FHIT (fragile histidine triad diadenosine triphosphatase)
- SMYD3 (SET and MYND domain containing 3)
- HSP90B1 (heat shock protein 90 beta family member 1)
- MAML3 (mastermind like transcriptional coactivator 3)
- ACTN4 (actinin alpha 4)
- PDE4D (phosphodiesterase 4D)
- CCSER1 (coiled-coil serine rich protein 1)
- KLF5 (KLF transcription factor 5)
- MBNL1 (muscleblind like splicing regulator 1)
- PDLIM5 (PDZ and LIM domain 5)
- LPP (LIM domain containing preferred translocation partner in lipoma)
- RPL34 (ribosomal protein L34)
- PARD3 (par-3 family cell polarity regulator)
- KRT8 (keratin 8)
- RPS24 (ribosomal protein S24)
- KRT18 (keratin 18)
- RPL35A (ribosomal protein L35a)
- RPLP0 (ribosomal protein lateral stalk subunit P0)
- PSD3 (pleckstrin and Sec7 domain containing 3)
- DIAPH2 (diaphanous related formin 2)
- SLC35F3 (solute carrier family 35 member F3)
- RPS8 (ribosomal protein S8)
- S100A6 (S100 calcium binding protein A6)
- SLC38A2 (solute carrier family 38 member 2)
- SAMD5 (sterile alpha motif domain containing 5)
- PITPNC1 (phosphatidylinositol transfer protein cytoplasmic 1)
- H1-0 (H1.0 linker histone)
- IMMP2L (inner mitochondrial membrane peptidase subunit 2)
- SLC7A11 (solute carrier family 7 member 11)
- FRMD5 (FERM domain containing 5)
- ASPH (aspartate beta-hydroxylase)
- POF1B (POF1B actin binding protein)
- S100A10 (S100 calcium binding protein A10)
- EZR (ezrin)
- LMO7 (LIM domain 7)
- ANKRD17 (ankyrin repeat domain 17)
- RPLP1 (ribosomal protein lateral stalk subunit P1)
- FOXP1 (forkhead box P1)
- EPCAM (epithelial cell adhesion molecule)
- PPP3CA (protein phosphatase 3 catalytic subunit alpha)
- ZBTB20 (zinc finger and BTB domain containing 20)
- PALLD (palladin, cytoskeletal associated protein)
- LAMA4 (laminin subunit alpha 4)
- PGK1 (phosphoglycerate kinase 1)
- PABPC1 (poly(A) binding protein cytoplasmic 1)
- PKM (pyruvate kinase M1/2)
- MYO1D (myosin ID)
- IER3 (immediate early response 3)
- PTPRB (protein tyrosine phosphatase receptor type B)
- RPS25 (ribosomal protein S25)
- RPS6 (ribosomal protein S6)
- FLNB (filamin B)
- PARD3B (par-3 family cell polarity regulator beta)
- RAB10 (RAB10, member RAS oncogene family)
- NRXN3 (neurexin 3)
- RPL8 (ribosomal protein L8)
- DENND1A (DENN domain containing 1A)
- CUX1 (cut like homeobox 1)
- ZSWIM6 (zinc finger SWIM-type containing 6)
- RPL19 (ribosomal protein L19)
- EHBP1 (EH domain binding protein 1)
- SH3D19 (SH3 domain containing 19)
- ROCK2 (Rho associated coiled-coil containing protein kinase 2)
- HNRNPA2B1 (heterogeneous nuclear ribonucleoprotein A2/B1)
- EPS8 (EGFR pathway substrate 8, signaling adaptor)
- RPS27A (ribosomal protein S27a)
